# CPC006 U937 6H-BRD-K89692698-160.0

Organism: Homo sapiens
Source: Enrichr library LINCS L1000 Chem Pert
Set type: genes differentially expressed after treatment with a drug or compound
Resource: https://clue.io/

Up-regulated or higher (97):
CYP2E1 CAPN10 TJAP1 CDC42EP4 TCP10L PPP2R5D CYLD ISL1 NUP214 SYNRG PTN INTS9 HDGFL3 HAVCR1 PRPF18 PCMT1 CUL4B CLU PACC1 IL21R TAF1A AGO2 EI24 AZGP1P1 COPZ1
RAB11B AAGAB PGAM1 ERG28 CPSF4 ABI2 FBXO24 ITPK1 PTMA IPO9 AFF1 PLPBP PDGFRA XK RAD50 MIA2 CCND2 ANGEL2 TAF5L ADCY3 SIGLEC8 ENSA ZNF132 MAPRE3 LILRA5
ACTL7A COPS8 PGM5 KLHDC8A FSD1 AQP8 PPM1H COL4A3 CRYZ HRC CEP68 RELB JAG2 VAMP2 CREB3L1 COMMD4 TAFAZZIN XYLB GNA11 NR6A1 TCEAL4 MPZL1 DDX31 NUDT21 LHCGR
LETM1 DEFB1 C2CD5 TAPBPL ATG13 CEP76 AFP CHRD ATG9A IL5RA KCTD7 ITGBL1 ICAM2 KAT8 ASPN ARG2 APOF NR0B2 NPAS2 MPP3 ARHGAP6 SPICE1

Down-regulated or lower (63):
- APOC4 (apolipoprotein C4)
- HMG20B (high mobility group 20B)
- ARRB2 (arrestin beta 2)
- CORIN (corin, serine peptidase)
- RFC5 (replication factor C subunit 5)
- FBN1 (fibrillin 1)
- SH3BP5 (SH3 domain binding protein 5)
- PPARG (peroxisome proliferator activated receptor gamma)
- LAMA3 (laminin subunit alpha 3)
- BAHD1 (bromo adjacent homology domain containing 1)
- CAMK2A (calcium/calmodulin dependent protein kinase II alpha)
- MICALL1 (MICAL like 1)
- GLP2R (glucagon like peptide 2 receptor)
- ADGRB1 (adhesion G protein-coupled receptor B1)
- TMEM109 (transmembrane protein 109)
- CYP3A43 (cytochrome P450 family 3 subfamily A member 43)
- SPX (spexin hormone)
- CLINT1 (clathrin interactor 1)
- HSD17B12 (hydroxysteroid 17-beta dehydrogenase 12)
- NR2E3 (nuclear receptor subfamily 2 group E member 3)
- CPNE6 (copine 6)
- LDLRAD4 (low density lipoprotein receptor class A domain containing 4)
- CDC25B (cell division cycle 25B)
- ATP2A3 (ATPase sarcoplasmic/endoplasmic reticulum Ca2+ transporting 3)
- ARL6IP4 (ARF like GTPase 6 interacting protein 4)
- XBP1 (X-box binding protein 1)
- PVR (PVR cell adhesion molecule)
- ABCG1 (ATP binding cassette subfamily G member 1)
- BIN1 (bridging integrator 1)
- FOXO1 (forkhead box O1)
- COL18A1 (collagen type XVIII alpha 1 chain)
- ABCF3 (ATP binding cassette subfamily F member 3)
- ASGR2 (asialoglycoprotein receptor 2)
- HCG4 (HLA complex group 4)
- DPP6 (dipeptidyl peptidase like 6)
- LPGAT1 (lysophosphatidylglycerol acyltransferase 1)
- HLA-B (major histocompatibility complex, class I, B)
- GART (phosphoribosylglycinamide formyltransferase, phosphoribosylglycinamide synthetase, phosphoribosylaminoimidazole synthetase)
- ADCK2 (aarF domain containing kinase 2)
- FLJ42627 (uncharacterized LOC645644)
- ATRX (ATRX chromatin remodeler)
- BTF3 (basic transcription factor 3)
- HDLBP (high density lipoprotein binding protein)
- COG7 (component of oligomeric golgi complex 7)
- RGS10 (regulator of G protein signaling 10)
- F8 (coagulation factor VIII)
- NIPSNAP2 (nipsnap homolog 2)
- CRYZL1 (crystallin zeta like 1)
- EIF4EBP1 (eukaryotic translation initiation factor 4E binding protein 1)
- EIF4E2 (eukaryotic translation initiation factor 4E family member 2)
- DVL2 (dishevelled segment polarity protein 2)
- ABHD2 (abhydrolase domain containing 2, acylglycerol lipase)
- APOO (apolipoprotein O)
- IER3IP1 (immediate early response 3 interacting protein 1)
- LINC00652 (long independently transcribed non-coding RNA 652)
- ZNF862 (zinc finger protein 862)
- EPS8L1 (EPS8 signaling adaptor L1)
- CLDN7 (claudin 7)
- FBXO9 (F-box protein 9)
- IGHM (immunoglobulin heavy constant mu)
- GABBR2 (gamma-aminobutyric acid type B receptor subunit 2)
- FGA (fibrinogen alpha chain)
- ATXN7L1 (ataxin 7 like 1)
